Organism: Homo sapiens
Source: Enrichr library LINCS L1000 Chem Pert
Set type: genes differentially expressed after treatment with a drug or compound
Resource: https://clue.io/

Up-regulated or higher (107):
RPS6 PPP1R17 CCL25 CAV1 FXR1 DERA GOLGB1 TBC1D31 CBFA2T2 ZNF787 ZRSR2 COPS8 ERAP1 GPR107 ITPR1 CCKBR PKLR ZNF395 EID1 DPT ARHGAP35 DHRS12 KIRREL1 DHRS7 CRYGB
CUL5 DENR CGGBP1 CCDC59 NFIB GUCY1B1 DICER1 DDX19A GALNS ADH5 DEPDC1 ARPP19 AGK ZNHIT1 REG1CP UBQLN2 BLNK CD44 ZNRF4 PTMA ASMTL EDA COLQ HOXD1 C11orf71
EHD3 HNF4G PLXND1 C1orf115 BMP7 PRCP BLOC1S1 BCAM GUF1 SORBS3 FMO2 ECH1 ANGPTL2 ABCA5 CUL4B EN1 GPATCH8 CAV2 CALU ABLIM1 HAO1 ZNF586 ZNHIT3 ZPBP IGHM
NOTCH1 B4GALT3 PYCR1 PRKAR1A COQ8A FOXJ3 GATA3 CRADD CORO1A HESX1 TRPM3 CEBPD HOMER2 ARID5B UTP14A PKP3 DCUN1D4 ZNF862 HSPH1 NAXD ADAMTS7 C5 G6PC2 CSF3R ATP2C1
ANKRD10 BAP1 FZD5 AKR1C1 FBXL12 BNC2 PTK2B

Down-regulated or lower (59):
ACAA1, ADAM28, ARHGAP33, ASMT, ATP2A3, BBIP1, BPIFA1, CD55, CDKN1B, CLCNKB, COL8A1, CPD, CST6, CUL9, DHRS2, DNAJC4, DPF2, DSP, DUSP10, DVL2, EIF5A, ELK4, FBXO11, FPGS, GFAP,
GJB3, GM2A, HBB, HHLA1, HTR3A, HTR5A, IGFBP1, IGHM, IMPG1, INTS3, KCNK5, KCNK7, KIF17, LOC100505960, NRF1, NUP188, OR2W1, P2RY2, PCLAF, PDLIM1, PRKG1, PTPRB, RABEPK, RAP1GAP, RBKS,
RFC5, SKIC2, TALDO1, TANC2, TUBB6, ZSCAN18, ZSCAN5A, ZSWIM1, ZWILCH

Set: CPC006 RMGI 6H-akt inhibitor iv-10.0
